Gene set: thioridazine-1068
Species: Homo sapiens
Database: Enrichr library Old CMAP
Set type: genes differentially expressed after treatment with a drug or compound
Resource: http://www.broadinstitute.org/cmap/

Up-regulated or higher (100):
AHR, AKR1C1, AKR1C2, AQP3, ARRB1, ATF3, ATXN1, BCL2L11, BCL6, BHLHE40, BMERB1, CBLB, CCNG2, CELSR3, CGA, CHAC1, CYP1A1, CYP20A1, DACH1, DDIT3, DDIT4, DNAJB9, DNAJC12, DUSP1, DUSP4,
DUSP5, ECE1, EFNA1, EGR1, ETS2, FADS1, FADS3, FOS, FOSL2, GADD45A, GADD45B, GEM, H1-2, H1-3, H2AC14, H2AC6, H2AC8, H2BC11, H2BC21, H3C2, HBP1, HERPUD1, HES1, HMGCS1, IER2,
IER3, IER5, IFIT1, INSIG1, IRS2, ISG20, JUN, JUND, KLF2, KLF6, KLHL24, LDLR, LPIN1, LRIG1, MAFF, MIR22HG, MT1F, MT1H, MT1HL1, MT1X, MT2A, NDRG1, NEAT1, NEU1, NFIL3,
NFKBIA, NR4A1, NR4A2, OASL, PER1, PHLDA1, PMAIP1, PNRC1, PPP1R15A, RND1, S100P, SAT1, SLC7A11, SOX9, SQSTM1, SUGP1, TENT5A, TGFBI, TMF1, TNFAIP3, TRIM2, TSC22D3, VEGFA, ZFP36, ZNF165

Down-regulated or lower (100):
- ABCA3 (ATP binding cassette subfamily A member 3)
- ABCC6 (ATP binding cassette subfamily C member 6)
- ABHD10 (abhydrolase domain containing 10, depalmitoylase)
- ANKEF1 (ankyrin repeat and EF-hand domain containing 1)
- ANKFY1 (ankyrin repeat and FYVE domain containing 1)
- ATAD5 (ATPase family AAA domain containing 5)
- B3GNT1
- B3GNT2 (UDP-GlcNAc:betaGal beta-1,3-N-acetylglucosaminyltransferase 2)
- BLCAP (BLCAP apoptosis inducing factor)
- BMAL2 (basic helix-loop-helix ARNT like 2)
- BRINP3 (BMP/retinoic acid inducible neural specific 3)
- C1orf216 (chromosome 1 open reading frame 216)
- C2CD2 (C2 calcium dependent domain containing 2)
- CCDC15 (coiled-coil domain containing 15)
- CCDC47 (coiled-coil domain containing 47)
- CCNE2 (cyclin E2)
- CCNJ (cyclin J)
- CENPB (centromere protein B)
- CHAF1B (chromatin assembly factor 1 subunit B)
- CNP (2',3'-cyclic nucleotide 3' phosphodiesterase)
- CPOX (coproporphyrinogen oxidase)
- CSTF3 (cleavage stimulation factor subunit 3)
- CTPS1 (CTP synthase 1)
- DDAH1 (dimethylarginine dimethylaminohydrolase 1)
- DNA2 (DNA replication helicase/nuclease 2)
- DNAJC22 (DnaJ heat shock protein family (Hsp40) member C22)
- DNMT3B (DNA methyltransferase 3 beta)
- DOCK1 (dedicator of cytokinesis 1)
- E2F8 (E2F transcription factor 8)
- ERCC3 (ERCC excision repair 3, TFIIH core complex helicase subunit)
- FAM30A (family with sequence similarity 30 member A)
- FAM50B (family with sequence similarity 50 member B)
- FASTKD3 (FASTK mitochondrial RNA regulator 3)
- FASTKD5 (FASTK mitochondrial RNA regulator 5)
- FLJ34077
- FOXC1 (forkhead box C1)
- GHR (growth hormone receptor)
- GLMN (glomulin)
- GTF2I (general transcription factor IIi)
- GTPBP3 (GTP binding protein 3, mitochondrial)
- HELLS (helicase, lymphoid specific)
- HLA-DRB1 (major histocompatibility complex, class II, DR beta 1)
- KATNBL1 (katanin regulatory subunit B1 like 1)
- KCNJ3 (potassium inwardly rectifying channel subfamily J member 3)
- KLHL36 (kelch like family member 36)
- KMT5A (lysine methyltransferase 5A)
- LACTB2 (lactamase beta 2)
- LMNB1 (lamin B1)
- LOC100133109
- MAPKAP1 (MAPK associated protein 1)
- MAT2A (methionine adenosyltransferase 2A)
- MAVS (mitochondrial antiviral signaling protein)
- MCM3 (minichromosome maintenance complex component 3)
- MCRS1 (microspherule protein 1)
- MFSD12 (major facilitator superfamily domain containing 12)
- MINDY3 (MINDY lysine 48 deubiquitinase 3)
- MOCS3 (molybdenum cofactor synthesis 3)
- NAA50 (N-alpha-acetyltransferase 50, NatE catalytic subunit)
- NACC2 (NACC family member 2)
- NAT1 (N-acetyltransferase 1)
- NOL9 (nucleolar protein 9)
- NR1H3 (nuclear receptor subfamily 1 group H member 3)
- OPN3 (opsin 3)
- OSGEPL1 (O-sialoglycoprotein endopeptidase like 1)
- OXSM (3-oxoacyl-ACP synthase, mitochondrial)
- P2RY6 (pyrimidinergic receptor P2Y6)
- PCTP (phosphatidylcholine transfer protein)
- POP1 (POP1 ribonuclease P/MRP subunit)
- PPIF (peptidylprolyl isomerase F)
- PRKCD (protein kinase C delta)
- PRPF38B (pre-mRNA processing factor 38B)
- QTRT1 (queuine tRNA-ribosyltransferase catalytic subunit 1)
- QTRT2 (queuine tRNA-ribosyltransferase accessory subunit 2)
- RASGRP1 (RAS guanyl releasing protein 1)
- RCL1 (RNA terminal phosphate cyclase like 1)
- RESF1 (retroelement silencing factor 1)
- RINT1 (RAD50 interactor 1)
- RWDD3 (RWD domain containing 3)
- SLC25A15 (solute carrier family 25 member 15)
- SLC29A3 (solute carrier family 29 member 3)
- SLC9A2 (solute carrier family 9 member A2)
- SUOX (sulfite oxidase)
- TIMM22 (translocase of inner mitochondrial membrane 22)
- TMEM164 (transmembrane protein 164)
- TMEM168 (transmembrane protein 168)
- TMEM268 (transmembrane protein 268)
- TRAF5 (TNF receptor associated factor 5)
- TSPYL5 (TSPY like 5)
- UBTF (upstream binding transcription factor)
- UNC13B (unc-13 homolog B)
- URB2 (URB2 ribosome biogenesis homolog)
- USP5 (ubiquitin specific peptidase 5)
- UTP20 (UTP20 small subunit processome component)
- WDR18 (WD repeat domain 18)
- ZBTB24 (zinc finger and BTB domain containing 24)
- ZMYM3 (zinc finger MYM-type containing 3)
- ZNF239 (zinc finger protein 239)
- ZNF266 (zinc finger protein 266)
- ZNF675 (zinc finger protein 675)
- ZNF692 (zinc finger protein 692)
